# Crizotinib (hydrochloride)_SW1417

Organism: Homo sapiens
Source: Harmonizome dataset Tahoe Therapeutics Tahoe 100M Perturbation Atlas
Set type: drug perturbation
Association: gene-drug perturbation associations by differential expression of gene following drug perturbation
Measurement: gene expression by RNA-seq

Crizotinib (hydrochloride) perturbation in SW1417 cell line (Tahoe Therapeutics)

Increased expression (100):
KRT18 PABPC1 FTH1 PPP1R15A RAD21 KRT8 HSP90AB1 ACTN4 DCBLD2 MACC1 DSPP CTNNB1 YWHAZ SNX9 HNRNPA1 SEMA3B UBC H1-0 CANX TMSB4X GOLGA4 B4GALT5 SPTBN1 EEF2 NPM1
HSPA5 MATR3 LDHA MKI67 HNRNPU HMGB2 CTNND1 ELF3 EPCAM LOC112694756 DSCAM SCD ANXA11 XPO1 KRT19 RAD23B SLC3A2 MYH9 FLNA YME1L1 FXR1 PLAUR TOP2A RPS4X HSP90B1
DDX3X AFDN KAT6A BHLHE40 PRPF38B RAB1A MKRN1 GARS1 TAX1BP1 EPS8 SERINC3 OGA TPX2 CPLX2 SET PDIA4 TM9SF3 PRPF6 UBE2C DCUN1D3 TFG SERINC1 DDX6 ARFGEF2 TMF1
TXNRD1 EGLN1 IPO7 ZNF292 NCKAP1 HSPA8 CCDC6 PPDPF CEP250 CALR UBE2V1 USP3 RPL4 EHF CSE1L CKAP5 MLEC DIAPH1 APP ADAM17 EEF1G GPRC5A PNN HNRNPR TNIP1

Decreased expression (100):
MAML2, IMMP2L, PTPRN2, ZBTB20, INTS6, RPL35A, EHBP1, GMDS, EGR1, FTL, SDK1, AGAP1, IFRD1, TPT1, CEMIP, ZSWIM6, TMSB10, CTNNA2, DLG1, NFAT5, CADPS, FNDC3B, PTPRK, SMURF2, NDRG1,
RAD51B, NFIA, PARP14, SNTB1, RPL37A, FRMD5, EXOC4, ABTB2, CDK13, VCL, NABP1, TIMP2, UBAP2, RUNX1, SAMD4A, HM13, TRIO, STAT1, RIGI, NEBL, DENND1A, ZMYND8, RALY, ANKHD1, RPLP2,
ZCCHC7, IER3, RABGEF1, BZW2, MX2, HDAC4, CEMIP2, NUFIP2, PKP4, ROCK2, DIAPH2, GNAS, RCOR1, EGFR, KCNH8, USP34, ASPH, SMYD3, NKD1, OGDH, POLR2A, VTI1A, EXT1, PICALM, RPL31,
RPL9, GPHN, CD55, FOSB, MBNL1, LPP, HLA-B, GBE1, RPL28, SLC12A2, KDM4C, RNF43, FAM107B, PHF14, ATP1B3, PCLO, RPS21, PATJ, RPL34, SP100, HMGA2, ASAP1, HERC4, SLC20A2, RPS29
